# BRD-K64800655_PHA-793887_BT20_3_h_1.11_um

Organism: Homo sapiens
Source: Harmonizome dataset LINCS L1000 CMAP Signatures of Differentially Expressed Genes for Small Molecules
Set type: small molecule perturbation
Association: gene-small molecule associations by differential expression of gene following small molecule perturbation
Measurement: gene expression by L1000 assay

Increased expression (17):
- AKR7A3 (aldo-keto reductase family 7 member A3)
- ALDH1A3 (aldehyde dehydrogenase 1 family member A3)
- CYP1B1 (cytochrome P450 family 1 subfamily B member 1)
- ENO1 (enolase 1)
- IGFBP2 (insulin like growth factor binding protein 2)
- LYN (LYN proto-oncogene, Src family tyrosine kinase)
- MAOB (monoamine oxidase B)
- MLF1 (myeloid leukemia factor 1)
- MMP1 (matrix metallopeptidase 1)
- MOXD1 (monooxygenase DBH like 1)
- MTF2 (metal response element binding transcription factor 2)
- NKTR (natural killer cell triggering receptor)
- NPEPPS (aminopeptidase puromycin sensitive)
- PIEZO2 (piezo type mechanosensitive ion channel component 2)
- PROM1 (prominin 1)
- SP110 (SP110 nuclear body protein)
- SPON1 (spondin 1)

Decreased expression (16):
- 1060P11.3
- AURKA (aurora kinase A)
- AURKB (aurora kinase B)
- CDC25A (cell division cycle 25A)
- DDX3Y (DEAD-box helicase 3 Y-linked)
- EIF1AY (eukaryotic translation initiation factor 1A Y-linked)
- EPHA3 (EPH receptor A3)
- KDM5D (lysine demethylase 5D)
- MSH6 (mutS homolog 6)
- NRIP1 (nuclear receptor interacting protein 1)
- PHLDA1 (pleckstrin homology like domain family A member 1)
- PLIN2 (perilipin 2)
- RPS4Y1 (ribosomal protein S4 Y-linked 1)
- S100A6 (S100 calcium binding protein A6)
- TFAP2A (transcription factor AP-2 alpha)
- TNFRSF21 (TNF receptor superfamily member 21)
